Organism: Homo sapiens
Source: Harmonizome dataset CMAP Signatures of Differentially Expressed Genes for Small Molecules
Set type: small molecule perturbation
Association: gene-small molecule associations by differential expression of gene following small molecule perturbation
Measurement: gene expression by microarray

Increased expression (100):
- PBXIP1 (PBX homeobox interacting protein 1)
- S100A8 (S100 calcium binding protein A8)
- TTC33 (tetratricopeptide repeat domain 33)
- EGR1 (early growth response 1)
- TMT1A (thiol methyltransferase 1A)
- PPT2 (palmitoyl-protein thioesterase 2)
- SLC35A2 (solute carrier family 35 member A2)
- CYLD (CYLD lysine 63 deubiquitinase)
- GABRR2 (gamma-aminobutyric acid type A receptor subunit rho2)
- TENT5C (terminal nucleotidyltransferase 5C)
- SUGP1 (SURP and G-patch domain containing 1)
- S100A9 (S100 calcium binding protein A9)
- ATF3 (activating transcription factor 3)
- HSD17B11 (hydroxysteroid 17-beta dehydrogenase 11)
- TOX4 (TOX high mobility group box family member 4)
- MAP2K2 (mitogen-activated protein kinase kinase 2)
- TRAPPC14 (trafficking protein particle complex subunit 14)
- NIPAL2 (NIPA like domain containing 2)
- PTMS (parathymosin)
- INPP4A (inositol polyphosphate-4-phosphatase type I A)
- MSX1 (msh homeobox 1)
- ACTA2 (actin alpha 2, smooth muscle)
- RUFY3 (RUN and FYVE domain containing 3)
- ZCCHC24 (zinc finger CCHC-type containing 24)
- SUMO1 (small ubiquitin like modifier 1)
- HIVEP2 (HIVEP zinc finger 2)
- MTSS1 (MTSS I-BAR domain containing 1)
- SLC16A10 (solute carrier family 16 member 10)
- CSRP2 (cysteine and glycine rich protein 2)
- PDE4A (phosphodiesterase 4A)
- DOC2B (double C2 domain beta)
- NR4A2 (nuclear receptor subfamily 4 group A member 2)
- KLF9 (KLF transcription factor 9)
- CCND2 (cyclin D2)
- MAP4 (microtubule associated protein 4)
- APOA1 (apolipoprotein A1)
- NPTX1 (neuronal pentraxin 1)
- FGF3 (fibroblast growth factor 3)
- CXCR4 (C-X-C motif chemokine receptor 4)
- CYP1A1 (cytochrome P450 family 1 subfamily A member 1)
- H3-3B (H3.3 histone B)
- FGF18 (fibroblast growth factor 18)
- MLLT11 (MLLT11 transcription factor 7 cofactor)
- NHLH2 (nescient helix-loop-helix 2)
- OAS2 (2'-5'-oligoadenylate synthetase 2)
- RGCC (regulator of cell cycle)
- PDE4DIP (phosphodiesterase 4D interacting protein)
- SNCA (synuclein alpha)
- MTA1 (metastasis associated 1)
- MAFB (MAF bZIP transcription factor B)
- SGK1 (serum/glucocorticoid regulated kinase 1)
- ID2 (inhibitor of DNA binding 2)
- RCE1 (Ras converting CAAX endopeptidase 1)
- APOE (apolipoprotein E)
- GLS (glutaminase)
- NF2 (NF2, moesin-ezrin-radixin like (MERLIN) tumor suppressor)
- LOC399491
- POLR2A (RNA polymerase II subunit A)
- CACYBP (calcyclin binding protein)
- HEXIM1 (HEXIM P-TEFb complex subunit 1)
- ITPK1 (inositol-tetrakisphosphate 1-kinase)
- EFHD1 (EF-hand domain family member D1)
- ERO1B (endoplasmic reticulum oxidoreductase 1 beta)
- COL14A1 (collagen type XIV alpha 1 chain)
- SOX9 (SRY-box transcription factor 9)
- HBEGF (heparin binding EGF like growth factor)
- ONECUT2 (one cut homeobox 2)
- SERPINB9 (serpin family B member 9)
- PLEK (pleckstrin)
- PPP2R5C (protein phosphatase 2 regulatory subunit B'gamma)
- S100A7 (S100 calcium binding protein A7)
- NSD3 (nuclear receptor binding SET domain protein 3)
- OR2B6 (olfactory receptor family 2 subfamily B member 6)
- VAX2 (ventral anterior homeobox 2)
- TAP1 (transporter 1, ATP binding cassette subfamily B member)
- PPP2R1B (protein phosphatase 2 scaffold subunit Abeta)
- NSUN6 (NOP2/Sun RNA methyltransferase 6)
- ACTA1 (actin alpha 1, skeletal muscle)
- PLCB3 (phospholipase C beta 3)
- FSCN1 (fascin actin-bundling protein 1)
- TAT (tyrosine aminotransferase)
- IRS2 (insulin receptor substrate 2)
- PMAIP1 (phorbol-12-myristate-13-acetate-induced protein 1)
- CCKAR (cholecystokinin A receptor)
- CAVIN1 (caveolae associated protein 1)
- ADM (adrenomedullin)
- CCN2 (cellular communication network factor 2)
- MED14 (mediator complex subunit 14)
- CDKAL1 (CDKAL1 threonylcarbamoyladenosine tRNA methylthiotransferase)
- SERPINE2 (serpin family E member 2)
- PDK2 (pyruvate dehydrogenase kinase 2)
- SAT1 (spermidine/spermine N1-acetyltransferase 1)
- ARHGEF6 (Rac/Cdc42 guanine nucleotide exchange factor 6)
- MAFF (MAF bZIP transcription factor F)
- CABYR (calcium binding tyrosine phosphorylation regulated)
- ARC (activity regulated cytoskeleton associated protein)
- DUSP4 (dual specificity phosphatase 4)
- IDI2-AS1 (IDI2 antisense RNA 1)
- FH (fumarate hydratase)
- DLX2 (distal-less homeobox 2)

Decreased expression (100):
URB2 GTF2H2B IFRD1 HILPDA NAA40 EEF2KMT PRR15L CYREN RPP38 XBP1 ATF4 ARMCX1 DNAJB1 E2F6 TRIM32 FOXA1 ERCC6L ZNF443 BYSL PGS1 MACIR TMEM186 COIL CENPE ZCCHC2
CSTF1 SPECC1L HAUS3 CROCCP2 TBK1 ARID5B LOC100272216 HJURP DKK1 RANBP6 BANP HSPA8 PRKRIP1 TAF7 P2RY2 SCAF8 ZNF107 ADNP BCAR3 ZNF232 ZNF146 TNFRSF1A SPATA2L POLD3 ID3
CDCA4 DET1 USP21 AMIGO2 ZSCAN16 COA7 RBM4B IER2 SLC38A2 TSKU RIOK2 STARD7 ZBTB24 MSL1 ZNF85 RAPGEF6 RHOB WDR5B TGS1 ARMCX5 RASGRP1 STC2 ZNF587 SNRNP35 ZIC1
FAM50B PPP1R8 IMP3 ACKR3 CLDN4 CYBC1 PPAN MCRS1 ARMC7 MPHOSPH10 TOB1 NCK1 HOXC6 FADD ZBED5 FBXO34 CCNL1 TNFRSF12A EFNA4 SLBP PNRC2 TRIM13 MYC THEM6 PLK2

Gene set: ellipticine-6253
